Organism: Homo sapiens
Source: Enrichr library LINCS L1000 Chem Pert Consensus Sigs
Set type: genes differentially expressed after treatment with a drug or compound
Resource: https://maayanlab.cloud/sigcom-lincs/#/Download

Up-regulated or higher (247):
GPNMB, PRKD3, CXCL8, PFDN2, XPO7, THBS2, PFKFB3, CSNK1E, COL15A1, MBD2, UBE2C, APOLD1, SLPI, PUS7, CSTA, CPNE1, PTMS, KRT19, GZMB, TP63, S100A8, KLHDC4, LTF, ATMIN, RGS1,
SFRP1, G3BP1, OXTR, S100B, FABP4, ALDH3B2, GPM6B, RBP1, MBP, LY6D, GNAS, SERPINB4, ANO1, HOPX, STK10, CRABP2, PLCB4, HOXC6, UPK3B, ADH1B, TFRC, POLR2K, OPHN1, TCN1, FCGBP,
TIMP3, CYP4B1, COTL1, PTN, PDLIM2, ERGIC3, CITED1, SLC19A2, NUP85, EGR1, CEACAM7, EPS8, CXCL12, KRT6B, ESRP1, DDX39A, HEY1, CNOT3, SUB1, SPRR3, FXYD5, FAM3C, MYO6, PODXL, ACKR1,
LTBP2, PLK1, OLFML2B, TPM4, UBE2S, IFT81, PIP, KRT5, GPHN, CCND1, PUM3, SEMA3C, ELK3, MLF1, B4GALT5, RALY, NRIP1, SLIT3, PDCD5, PCOLCE, TSPAN13, ISLR, INSM1, FASN, C1S,
DSP, SRPX, DLD, RUNX3, HPGDS, EGFL6, SERPING1, CD163, KRT13, IRF6, SCD5, TENT5A, CACNA1D, DSC3, RUBCNL, CDH1, SERPINB3, EMP1, PLTP, S100A9, PI3, CCL19, UAP1, WASF2, CD248,
PTCH1, FEM1B, PREP, S100A11, WWOX, CFD, MGP, GSDMB, KRT14, RIPK4, TFAP2C, S100A14, MECOM, S100A7, LYPLA1, PSCA, NBEAL2, TRPS1, FBL, DKC1, DSG3, GALNT12, GATA3, UPK1B, KCTD5,
PCNA, MMP9, SLC18A2, SEMA5A, IGFBP4, PMP22, PTPN13, TMEM255A, E2F5, EIF3D, HSPA14, MAP7, BACE2, MSL1, FXYD3, VSIG4, RAB25, CBFB, MAGEA12, DPM3, RFC5, WEE1, SERPINB5, MXRA7, NHERF1,
COL7A1, MED24, KRT18, TOP1, CALR, BEX3, CHRDL1, CTSK, FABP5, CLDN4, CHN1, CDH3, LAMC1, NEBL, ADCY1, GSTM5, CLCA2, ATF1, RARRES1, MAGEA1, JPT1, CLTB, SF3B3, PAK4, ITGB1BP1,
KRT17, AGAP1, LARP4B, EHF, LAMA2, UBE3C, CD300A, LGMN, KRT15, ALB, AKT3, CAMK2N1, GABRE, PLA2G15, SCAND1, ITGA6, CLDN7, MAGEA6, SLC39A6, NELFCD, MYBPC1, HEATR1, NFIB, KIT, ZYX,
KDM7A, RHOC, WSB2, PVALB, TFF1, KRT7, PLS3, GABRP, GNL3, DHRS2, GALNT3, RADX, FBLN2, XYLT1, C3, MAGEA3, SPRR1B, SERPINF1, TEX10, LAMB1, NKX2-2, MXRA5

Down-regulated or lower (243):
PIEZO2, SST, CLEC7A, RPS4Y1, NOD2, SERPINA1, DLX2, COA3, TBC1D9B, MAOB, IL6ST, DNAJC15, DEGS1, KLK12, GBA3, SLC6A12, SLC7A9, EGLN3, PDLIM4, PDE4D, HLA-DMA, CHST15, DMD, PLA2G12A, AGT,
GATM, ENPP4, GHITM, AMOTL2, CD1E, HOXB2, TCEA2, RNF167, PSMA6, NADK, LGR4, NQO2, SOCS1, HPN, CYP27A1, RTN2, CASP2, ARL4A, ADA2, EIF5A, PPP1R7, RAB32, RETREG2, BCAT1, LGALS2,
FGL2, ACTC1, FASTKD5, LYRM4, PDZK1IP1, SEC31A, HSD11B1, CYBRD1, PBLD, LIPA, PBX3, CDC42EP3, RPA3, CLU, LRRC17, LCN2, VNN1, CEACAM5, ITGB3, ING2, EAPP, TBC1D8, AOC1, GPR37, PSAP,
MRPS16, PLN, IFI6, BIRC3, TLR4, GAS2, SORBS2, CDH16, KCNE4, CPVL, PFDN1, TNFAIP8, ARMCX1, FBXL12, CNDP2, LEPROT, ITPRID2, TNFSF10, SLC3A1, HTATIP2, DNAJB2, CCL17, CDKN2A, TXNDC9, NAV2,
UGT2A3, WASHC4, SORBS1, CD1B, PNMA2, CTH, CHN2, WIPI2, CST1, AKR1C3, CDA, RAPGEF5, FXYD2, ARHGEF28, ADPRM, PLK2, PIK3CB, IGFBP5, THBS1, BASP1, NEU1, CPS1, RASGRP1, COL4A5, AIF1,
PIKFYVE, KCNJ2, ATXN1, IGF2BP3, KDM5D, HGD, GJA1, ST6GALNAC5, SULT1C2, LGALS8, PPP2R3C, HSD17B6, SLC30A5, GADD45G, CCN3, IFIT1, SLC47A1, NR3C1, LGALS3BP, LPAR6, TSPAN8, HLA-DQB1, LIMS2, ACAT2, GPC4,
RNF5, PDGFC, DIXDC1, FILIP1L, UCHL1, NEFH, FOSL2, HLA-DPB1, CDK18, VEGFA, LPAR1, TBXA2R, BANK1, EPHB2, PCP4, HBD, RGS4, DIPK1A, PLA2G2A, HNMT, AVPI1, KCNMB1, TLR3, PDE2A, BHMT2,
PPP3CB, SLC25A46, CALCA, UROD, TMEM165, RABIF, GULP1, MSRB1, IFNGR1, AMIGO2, MICU1, CPB1, IL1R1, RBKS, TMEM14A, FADS3, ALDH2, SH3BGRL, REEP1, NTF3, ARPP19, CNPY3, PKD2, NCKAP1L, LST1,
LPCAT1, ISG15, ABCC3, SLC16A1, PRPF4, QPCT, SLC7A11, COX7A2L, C4BPA, P3H2, MDK, TFDP2, ADH5, MED7, AQP3, DYSF, NMU, AKR1C1, RGL1, SALL1, BHMT, PPP2R3A, NAGPA, ZDHHC4, ALDH3A2,
SAR1B, SC5D, LSM5, FCER1A, ITPR1, GLUD1, NUDT9, AKR1C2, AIMP2, P4HA1, RCBTB2, DNTT, GOT1, DPP4, FTH1, CPE, MINPP1, TEK

Set: SA-1938111
